CPC017 A549 6H-chlorpromazine-10.0
Homo sapiens, Enrichr library LINCS L1000 Chem Pert

Set type: genes differentially expressed after treatment with a drug or compound
Resource: https://clue.io/

Up-regulated or higher (45):
- ABHD5 (abhydrolase domain containing 5, lysophosphatidic acid acyltransferase)
- ACO2 (aconitase 2)
- ACTL8 (actin like 8)
- ADCY9 (adenylate cyclase 9)
- ADD3 (adducin 3)
- ADGRB1 (adhesion G protein-coupled receptor B1)
- ALDH9A1 (aldehyde dehydrogenase 9 family member A1)
- ALDOA (aldolase, fructose-bisphosphate A)
- AMACR (alpha-methylacyl-CoA racemase)
- APOC4 (apolipoprotein C4)
- ARID1A (AT-rich interaction domain 1A)
- ARID3B (AT-rich interaction domain 3B)
- ARMCX6 (armadillo repeat containing X-linked 6)
- ASB4 (ankyrin repeat and SOCS box containing 4)
- ATF7IP (activating transcription factor 7 interacting protein)
- ATXN7L1 (ataxin 7 like 1)
- BAHD1 (bromo adjacent homology domain containing 1)
- C5 (complement C5)
- CASKIN2 (CASK interacting protein 2)
- CAV1 (caveolin 1)
- CCDC25 (coiled-coil domain containing 25)
- CD40 (CD40 molecule)
- CD6 (CD6 molecule)
- CH25H (cholesterol 25-hydroxylase)
- CHCHD7 (coiled-coil-helix-coiled-coil-helix domain containing 7)
- CLDN18 (claudin 18)
- CLEC16A (C-type lectin domain containing 16A)
- CLEC1B (C-type lectin domain family 1 member B)
- DENR (density regulated re-initiation and release factor)
- FTSJ1 (FtsJ RNA 2'-O-methyltransferase 1)
- GABBR1 (gamma-aminobutyric acid type B receptor subunit 1)
- GABRP (gamma-aminobutyric acid type A receptor subunit pi)
- GNB5 (G protein subunit beta 5)
- GP9 (glycoprotein IX platelet)
- HCG4B (HLA complex group 4B)
- KLHL21 (kelch like family member 21)
- NOTCH1 (notch receptor 1)
- OLFML2B (olfactomedin like 2B)
- PROS1 (protein S)
- STK10 (serine/threonine kinase 10)
- ZNF821 (zinc finger protein 821)
- ZNF839 (zinc finger protein 839)
- ZPBP (zona pellucida binding protein)
- ZRSR2 (zinc finger CCCH-type, RNA binding motif and serine/arginine rich 2)
- ZSCAN12 (zinc finger and SCAN domain containing 12)

Down-regulated or lower (61):
LHCGR, ZWILCH, PHKA1, USP15, ACRV1, DTX2, PTMA, HTR5A, XBP1, ID3, NCAPD2, DNTTIP2, BMAL1, USP22, WASHC4, ZNF79, ID4, PLEKHH3, EIF4B, ENPP1, AAK1, INO80B, CDC14B, FPGS, EPB41L1,
NPAS2, TAF6, TCF12, ATIC, IL16, KCND3, STX1A, BAG3, DOCK6, LILRA2, ITCH, OSBPL1A, RASA1, ZFAND5, COG7, MYCBP2, CCL17, OSBPL7, SLC19A4P, TBC1D1, ABCA6, APMAP, KATNA1, TMEM230, DBH,
NFIB, ITGB3, ZXDC, FAM234B, COPS7B, PTPRC, ATP2B3, HLA-DRA, ITPR1, CD63, IMPG2
